Organism: Homo sapiens
Source: Harmonizome dataset NIBR DRUG-seq U2OS MoA Box Gene Expression Profiles
Set type: drug perturbation
Association: gene-drug perturbation associations by differential expression of gene following drug perturbation
Measurement: gene expression by RNA-seq

Increased expression (2):
- RHOG (ras homolog family member G)
- TUBB (tubulin beta class I)

Gene list: AC-53-RC32_1uM
Dose=1uM, N-[(2S)-1-[[(1S)-1-cyano-3-phenylpropyl]amino]-3-cyclohexyl-1-oxopropan-2-yl]morpholine-4-carboxamide (Novartis, 10002592)
Link: https://pubchem.ncbi.nlm.nih.gov/compound/10002592
